Gene list: Mouse tailskin 5 months vs 30 months GSE35322 aging:162
Species: Mus musculus
Database: Enrichr library Aging Perturbations from GEO
Study: GSE35322
Set type: genes differentially expressed between older and younger samples
Resource: http://www.ncbi.nlm.nih.gov/geo/

Up-regulated or higher (224):
LOC548102, 5330406M23Rik, E130014H10Rik, Rhbdl2, 5830427D02RIK, LOC664787, Lce3b, D13Ertd787e, B130021B11Rik, 4933411D12Rik, AI428301, AU015263, D4Ertd298e, Myl3, AU015536, Lce3c, Gm16527, 9030601B04Rik, AA409749, A930013F10Rik, GM3626, AI120166, BC046401, D230019N24Rik, Ccl3,
Nap1l5, C76876, Dnmt3l, Phlda2, Myh7, Sprr2j-ps, W91776, Il36a, D5Ertd505e, Idi2, 4833444G19Rik, Ass1, Lncpint, D15Ertd180e, Acod1, 6030487A22Rik, Defb3, Akr1c12, Bco2, 6430501K19Rik, Ccdc25, MGC7817, Il1f10, Tnnt2, 6430590A07Rik,
Fetub, Mid1, Aqp5, Fosl1, 9530056K15Rik, Sprr2i, 9930024M15Rik, Lrrc31, 4930406D14Rik, Atp13a4, Gm10036, B230214O09Rik, A130010C12Rik, D2Ertd63e, Slc7a11, 9630005C17Rik, Cyp2s1, Akr1d1, Sycp2, Tg, 4631423B10Rik, Catsperz, A630057N01Rik, 5730409N24Rik, Fpr2,
Fosb, C77648, GM19576, AA763521, D730001G18RIK, Noc2l, Gm12606, AU018552, S100a8, Serpinb12, 6030451C04Rik, E330018D03RIK, Scap, Stra6, 4432414F05Rik, LOC552902, Rasd2, GM19831, LOC102639841, 4930592I03Rik, Amhr2, Sptssb, 2900064B18Rik, Apol11b, Ffar4,
Slpi, D15Wsu126e, Gpr15lg, Cdkn2a, 9430034N14Rik, Zfp692, D2Ertd210e, BB166591, Trem1, B4galnt4, Cxcr2, 2610319H10Rik, Akr1c19, Sh2d5, Prtn3, S100a9, Cxcl2, Prss27, Gm20199, Myl6b, Ccl4, Hba-a2, Bbof1, Cyp2e1, C78505,
GM19913, Tmprss11d, 2610202C22Rik, Atp2b4, Tmprss11a, B930096F20RIK, Tac4, Lce3a, Cyp8b1, Tmprss11e, 9630010G10Rik, D5Ertd255e, Mgst2, Ppnr, Piwil2, Chil3, AI225934, 9530029O12Rik, A930004J17Rik, D19Ertd409e, Kcnk16, Sbno2, Scgb2b27, BC048679, 9930017N22Rik,
BC023969, Igkv6-23, Slc16a11, Tnnc1, AI503301, Ighg1, D030002E05Rik, Lce3f, Apol9b, 6430537K16Rik, 5430414B12Rik, Fabp12, Tnni1, D030041H20RIK, Cdhr1, BB114814, E230012J19Rik, LOC553089, 4833414E09Rik, Sprr2f, 5830407P18Rik, 130004C03, Krt6b, 5730411F24Rik, Rdh16,
Gm7609, C77949, 6030422H21Rik, Stfa2l1, LOC100503923, Hbb-b1, 9430081I23Rik, C78662, 9530059O14Rik, 1700010D01Rik, Ca2, B930053N05Rik, 8030425K09Rik, Otx1, B930025B16Rik, 2810405F15Rik, E330022O07, 6720422M22Rik, Scart1, AA986715, 4930588G05Rik, GM20120, 5230400M03Rik, Saxo5, Il1b,
3110080O07Rik, Pgbd5, 9430029E18Rik, Dlx4, Tnni3, Ucn2, C80258, C530014P21Rik, Gm19313, Lrrc39, Akr1c13, D9Wsu90e, AI463170, 3100002H09Rik, 9430064K01Rik, AA415038, C80012, Spink12, 6720418B01Rik, Cryba4, C130015C19, Igkv12-46, Cxcl3, Uox

Down-regulated or lower (374):
1110046J04Rik, 2310079G19Rik, 2900076A07Rik, 3110027N22Rik, 3830403N18Rik, 4732496C06Rik, 5730407I07Rik, A730056A06Rik, Abi3bp, Actc1, Adam19, Adamtsl3, Adcy7, Adgre1, Agtr1a, Agtr2, AI256396, AI314604, AI447881, AI467606, AI661384, Akap19, Akr1c14, Akr1c21, Alb,
Alox12e, Alox15, Ambp, Amy2a4, Angptl1, Angptl7, Antxr2, Aplnr, Arhgap20, Armcx3, Asb4, Atp6v0d2, B3galnt1, BB086117, BB144871, BC028528, BC034902, Btk, C3ar1, C6, Cacna1c, Cadm3, Ccdc68, Ccl24, Ccl27al,
Ccl9, Ccr2, Ccr3, Cd19, Cd2, Cd200r1, Cd200r4, Cd207, Cd209a, Cd209b, Cd209e, Cd209f, Cd209g, Cd244a, Cd248, Cd300lb, Cd300ld, Cd33, Cd48, Cd55, Cd7, Cd79b, Cd83, Cd86, Cdh2,
Cdh9, Cep170, Ces2b, Chodl, Chp2, Clca2, Clec2e, Clec3b, Clec4a2, Clec4a3, Clec4b1, Clec5a, Clec7a, Cmklr2, Cmya5, Col14a1, Col8a2, Coro2b, Cpa3, Cpz, Cybb, Cyp4v3, Cysltr1, D18Ertd201e, D1Ertd273e,
Dhdh, Dkk2, Dnajc12, Dok2, Dpp4, E330020D12Rik, Ear12, Ear3, Eci3, Ecrg4, Efhd1, Egfl6, Emilin2, Enpep, Entpd1, Epha3, F5, F7, Fam131b, Fam216b, Fat4, Fcgbp, Fcgr3, Fcrl2, Fgf18,
Fibin, Fn1, Foxc2, Fxyd2, Gata1, Gfpt2, Gkn3, Gldc, Gm19980, Gng2, Gpr171, Gpr34, Gpr37, Gpr65, Gpr68, Grem1, Gucy1b1, Gzma, Gzmc, H2-DMa, Hacd4, Hepacam2, Hey2, Hmgcll1, Hoxa11,
Hoxc13, Hoxd10, Hpgds, Hpse, Hspa12b, Hvcn1, Ifnar2, Igfbp5, Igha, Iglc2, Iglc3, Iigp1, Il20ra, Islr, Itgb2, Itm2a, Kazald1, Kcna5, Kcnt2, Kctd21, Kera, Klhl13, Klra3, Klrb1a, Kmo,
Krt20, Krt222, Krt36, Krt39, Krt84, Krtap1-5, Krtap13, Krtap13-20, Krtap13-21, Krtap13-22, Krtap14, Krtap16-1, KRTAP16-6, Krtap19-1, Krtap19-3, Krtap19-4, Krtap19-5, Krtap19-9b, Krtap2-4, Krtap21-1, Krtap22-2, Krtap3-1, Krtap3-3, Krtap4-1, Krtap4-7,
Krtap6-1, Krtap6-2, Krtap6-3, Krtap6-5, Krtap6-7, Krtap7-1, Krtap9-20, Lep, Lhx8, Lmo2, LOC100048884, Lpar4, Lpxn, Lrch2, Lrrn4cl, Lsamp, Lum, Ly86, Ly9, Mageh1, Mdfic2, Meox2, Mettl24, Mex3b, Mmp12,
Mpeg1, Mrgprb1, Mrgprf, Ms4a1, Ms4a6b, Ms4a6c, Ms4a7, Ms4a8a, Msrb2, Mucl1, Mup10, Mup7, Myh1, Mylk4, Myo1f, Myom2, Naip5, Naip6, Nectin3, Nid2, Nkg7, Nova1, Nox4, Ear2, Nrgn,
Nxt2, Oas1d, Ogn, Opcml, Orm2, Orm3, P2ry10, P2ry10b, P2ry12, P2ry13, P2ry14, P2ry6, Pamr1, Pappa2, Paqr7, Pcolce2, Pcp4, Pdgfrl, Pdzrn4, Peg10, Pi16, Pik3r5, Pik3r6, Pilrb1, Pira1,
Pira2, Pirb, Pkia, Pla2g2d, Pld4, Plekho2, Ccn3, Pou2af1, Ppp1r3c, Prl2c3, Prr9, Ptger2, Pura, Qpct, Rab39a, Rarb, Rasgrp3, Retnla, Rftn1, Rgs18, Rian, Cck, Rnase2a, Rnase6, Rp2,
Rsl1, S100a7l2, Scg3, Sel1l3, Selenbp1, Selplg, Sema3c, Serpinb6b, Serpinb6e, Serpinb9, Sfrp4, SIGLEC5, Siglecg, Slamf7, Slamf9, Slc11a1, Slc15a2, Slc18a2, Slc2a10, Slc2a13, Slc35f1, Slc38a4, Slc4a10, Slfnlnc, Smco3,
Sox2, Speer4a2, Spin4, St8sia4, Stap1, Stra6l, Synpr, Tasl, Tceal1, Tent5c, Tfec, Tfpi, Tfpi2, Tgm6, Thnsl1, Tifab, Tll1, Tlr7, Tm6sf1, Tmcc2, Tmem100, Tmem178b, Tmem238l, Tmem26, Tnfrsf17,
Tnn, Tnnc2, Tnnt3, Trat1, Tubb4a, Usp18, Vtn, Was, Wif1, Wipf1, Wnt2, Xcl1, Xlr3b, Zc4h2, Zdbf2, Zfp182, Zfp268, Zfp354a, Zfp354b, Zfp449, Zfp654, Zfp658, Zfp935, Zic1
